A549_SGI-1776 free base_1µM_24h
Homo sapiens, Harmonizome dataset Sci-Plex Drug Perturbation Signatures

SGI-1776 free base 1µM perturbation in A549 cell line at 24h timepoint (Sci-Plex)

Set type: drug perturbation
Association: gene-drug perturbation associations by differential expression of gene following drug perturbation
Measurement: gene expression by RNA-seq

Increased expression (500):
FTL, SCD, PKM, AKR1C2, AKR1B10, ABCC1, NRCAM, SLC7A5, DST, ACTN4, SQSTM1, MGST1, ENO1, MUSK, CYB5B, GCLM, CLU, ALDH1A1, PHGDH, ABCC2, KPNB1, PDE4D, CTSD, ASAP1, MTUS1,
SPTBN1, AKR1C1, TXN2, CACNA2D1, TXNRD1, ATP1B1, CAPNS1, IGFBP4, ABTB3, AKR1C3, CLSPN, NAMPT, ANXA4, ALDH3A1, PRKCA, RPL13A, GAPDH, SYNE2, PDIA6, CA12, RPL18, DLG5, CCDC88A, IQGAP1, S100A6,
PDLIM5, PKP4, FBXL20, HACD3, PTPRA, DNAJC5, ZFR, POLK, RPLP1, MPG, S100A4, DCBLD2, AVPI1, KRT7, PTMS, MARK3, TM4SF1, BRCA1, SMC4, ACTR2, ARID4B, AKAP13, FBXL17, DHCR7, TMSB10,
TOB1, DSCAM, RNFT2, FLII, ITGB1, BPTF, METTL15, ANKS1B, FADS2, KNTC1, UGDH, DSPP, NRP2, NPM1, NUFIP2, CD81, TRAM1, VDAC2, EIF3A, ANKRD28, NOTCH3, RICTOR, DIAPH2, BTBD7, MRTFB,
TFDP2, TSKU, R3HDM2, SYNJ2BP, PTP4A2, DAG1, VIM, ASPM, CAMKMT, RPL27, TYW1, SLC1A5, KMT2C, FMN1, GTF3C1, RPS11, VPS13D, SLC3A2, TAX1BP1, CEP350, LDHA, VCAN, NOLC1, YWHAE, CLIP2,
TM7SF3, PPP2R5E, PTGR1, ZNF367, PGRMC2, EPB41, CASK, MACF1, RPL29, HNRNPR, RTN3, RBL1, SLC38A7, ACACA, RPL8, AGR2, HSP90B1, AHNAK2, ALCAM, CLPTM1, CDK6, PLCE1, ZDHHC5, EFNA5, POLR2A,
CCT7, DIAPH1, CHD3, KDELR1, TPI1, GNS, M6PR, SEC61A1, RBBP7, BMP6, SRSF4, NPLOC4, PFN1, NPTN, ABHD2, SLCO3A1, CD44, EIF4G3, TUBGCP2, POLR2L, ABL2, CSNK1D, VOPP1, RPS2, MAP1B,
TSPAN3, PCYOX1, WASHC4, CCT3, AREG, FAM168B, CEACAM19, METTL8, EXOC6B, CLASP1, MGAT5, DNMBP, CENPF, ARHGAP35, SETD5, TRRAP, RAB2A, CHCHD3, PLEC, PSMD8, NRIP1, CCT2, ARL4C, LDHB, CLCN3,
TRIM28, NEDD9, INVS, MYH9, RPS6, PBX3, PTGES3, CENPE, VPS35, CALU, CD63, C19orf53, RAB33B, SUMO2, RPS23, CENPK, UBA1, NUAK2, JUP, EPRS1, PITPNA, LRP6, EIF4G1, TOP2A, TUBA1B,
BMPR2, UTRN, NT5C3A, ATG7, CST3, LARP1, PBRM1, POGZ, FARSB, MATN2, ULK1, YWHAZ, SETBP1, TMEM209, SYNGR2, DOCK1, HNRNPH1, TRIM44, LRIF1, TASOR2, BCAS4, USP37, CCDC66, SSH2, NVL,
MGME1, GPRC5A, ERC2, HCFC1, STK4, WDHD1, HSD17B12, FTH1, FA2H, LONP2, LRMDA, SYPL1, ILF3, RAB28, ATAD5, CENPP, TACC3, RAD54L2, GALNT1, EMC3, DNAJB6, EGFR, RPS3, DOCK10, PRR11,
EPB41L1, ZNF251, SOCS6, FAF1, PHC3, VPS51, SNRPB, NQO2, INTS6, GANAB, ARF1, PDIA4, RIPK2, INTU, KIF24, KDM3B, SH3BP5, SKIC3, CMTM8, ZBTB44, ATP6V0A1, COPB2, SKA2, IGFBP3, NDUFS1,
DNAJA1, PBK, SPAG9, SERPINE2, MAGI3, KHSRP, GTF2A2, RPL32, MARCKS, GRINA, IFI6, ACADVL, ABHD12, UBXN7, DARS1, TMED2, WWC2, MGST3, PHTF2, TMEM131, RASSF3, PGAP1, MKI67, TMBIM6, ELOVL5,
GDE1, ANLN, RAD51B, PTP4A1, P4HB, HELZ, RUSC2, BAZ1B, LDLR, FANCL, EVA1C, RPL37, STRA6, SORT1, NIPBL, PRRC2C, SDF4, SETX, MICU1, PPP2R2D, KDM2B, BRIP1, ZBTB2, CNOT7, SELENOI,
VWA8, PEX14, CCT6A, EIF4B, DKK1, CDK5RAP2, GNB1, BCL9L, CRTAP, IFT81, NECTIN3, GABRB3, NCEH1, PIAS1, NMRAL1, DUSP5, GART, SLC20A1, NAA25, DCAF17, PARN, NUP214, CUL2, SOS1, GNAQ,
LIN52, IPO5, THRA, SCAI, WARS1, IGF2R, PRCP, ADAR, ZFP36L2, TOMM40, PUM1, RPL30, NLN, FMNL2, EIF4G2, ADAM23, SMC6, CALM1, VPS45, NUCKS1, POLE2, DHCR24, CAMK2G, ZC3H3, MAP3K5,
MYPOP, TPR, RND1, AGAP1, NAT14, SLC44A1, ERRFI1, SCARB2, RPS9, ARHGAP32, CSRP1, C1S, NUCB2, CENPA, MAP2K2, MICU2, JAK1, SEPTIN7, ANKRD11, DCAF1, APLP2, CXXC5, RBM15, MARCHF6, MED29,
RPGRIP1L, CREBRF, ICE1, PIP4K2A, LPIN1, ENOX2, IWS1, CD151, ETF1, LRRC8A, H2AZ2, ZDHHC9, PRDX5, SORCS1, ATG14, PDIA3, CDIN1, BFSP1, SEC23IP, FOXK2, SERPINE1, ORAI2, CDK19, CANX, UBASH3B,
PITPNM2, ERN1, SERTAD2, ACOD1, KDSR, MSL1, SSRP1, LGALS12, NFE2L1, UBL4A, HIF1A, LEMD2, TM9SF4, PPARGC1B, SAR1A, SPICE1, DGLUCY, NARS1, ZNF236, SS18L1, SCGB1D1, G3BP1, ZNF407, SLC38A10, ZNF704,
ZBTB38, RPL15, ATP6V0E1, AIFM1, IKBIP, RBFOX2, ATF4, ENTPD4, DUSP18, MTREX, GOLGA1, LPCAT3, SOX4, MYO9B, ACO2, CNTNAP3, G3BP2, SLC16A1, DNM1L, XPO5, RAB3B, TMCO1, IDI1, MAP7, CXXC1

Decreased expression (500):
ABCC3, ZBTB20, PDE8A, MUC5AC, RHPN2, JMJD1C, EHBP1, BIRC6, NRG1, PTK2, CRIM1, CMIP, GRAMD1B, PCDH9, MAML3, LPGAT1, SIPA1L3, RAB10, DENND5B, DOCK5, THSD7A, BCAS3, CSNK2A2, CNTNAP3B, FGD6,
ZCCHC7, CP, TNS3, NEDD4, BAZ2B, TACC2, ANKRD17, GPCPD1, WWOX, SLC22A3, MED13, CACNA1D, MUC5B, SMAD2, WWP1, KANSL1, NRP1, MED13L, MYADM, PDE4B, NCOA2, GIGYF2, LSM14A, USP32, NBAS,
ARHGAP26, FN1, TTC28, ARID1B, CRK, TCF7L2, USP9X, MAP3K20, TTC3, NCOA3, ARHGEF28, RERE, RAI14, ARIH1, FOSL1, PAFAH1B1, SPIDR, ZFAND3, LGR4, USP34, MYO10, GMDS, STK24, MLPH, MYOF,
LARGE1, PARD3, RBM6, MLLT3, SHANK2, MACROD2, AP2B1, ASH1L, PTPRJ, KIF13A, BRAF, SMG6, PDE10A, HIP1, HSP90AB1, GFPT1, COL4A5, CTNND1, GLG1, BMPR1B, NCOR2, FCGBP, ATRX, PALLD, LRRK2,
SMAD6, DGKD, PSD3, IGF1R, GNPDA1, LLGL2, RPS21, NCOA6, HERC4, SLC23A1, RPTOR, MTCL2, FTO, RNPS1, STX8, EML4, PUM2, SREK1, IMMP2L, OLA1, TNPO3, UBE2E1, ASPH, PTPRK, AVL9,
PKN2, TNRC18, HM13, ADGRG6, ANK3, PTPN12, EEF2, PLEKHH2, FCHSD2, AKT3, VEZT, PPP1R9A, HECTD4, GRAMD1A, TP53, LIMCH1, EDN1, CSGALNACT1, DNAAF9, ATAD2B, SCAPER, RAB1A, CERS6, TCF12, LRBA,
SMAD3, UNC13B, YWHAQ, RBMS1, PLD5, MDM2, NINL, YAP1, CNKSR3, CPT1A, TUT4, TUBD1, APPBP2, TSPAN14, METTL16, PHF21A, MYCBP2, APBB2, DENND5A, PRKCSH, MARCHF7, ATP2B1, MORF4L1, HOMER2, IBTK,
VPS13B, ANTXR1, FGA, MLLT10, BLTP2, FOCAD, FNDC3B, ARRB1, STRN, VCP, SAE1, NPAS2, USP36, UBAP2, NCOR1, LARP4, TSPAN4, RNF216, MISP, SMURF2, RBM39, FZR1, PCMTD1, UBA2, SIK3,
RABGAP1, LARP1B, TNRC6A, CST1, BRD4, ATE1, ARHGAP12, RTCB, SLC71A2, ARB2A, MAP4K4, COL5A2, RIOK3, RAP1GAP2, MKLN1, SGMS1, LUC7L3, VMP1, CHD9, LRRFIP2, AMBRA1, UBE2R2, MAPKAP1, ATXN3, MAP2K4,
TFPI, RPRD2, PLCH1, GOLGA4, MVP, EFTUD2, TRIM27, PDLIM1, WDR44, GSE1, PTCD3, FOXN2, SLC2A3, KLF13, SREBF2, CCNT1, HDGFL3, GPC1, RBFOX3, NOP58, CLIP1, ADAM9, OPHN1, WWC1, BBX,
HSPA9, CCM2, THSD4, PCNX1, ATM, FAM107B, AP3B1, AUTS2, SERGEF, ZNF518A, GPATCH1, SMAP1, MAU2, AKAP12, ACTN1, BCL2L1, SNX6, PACSIN2, USP47, ATL2, APP, SLC45A4, CSDE1, TENT4B, ABTB2,
RPLP0, LAPTM4A, CERT1, MTDH, TRIM33, ADAM17, MORF4L2, TGFBR2, TENT2, UBAP1, BAIAP2L1, GDNF, PRDX1, PBX1, SLC38A6, SYMPK, GOLGB1, GATAD2A, NUP210, ATXN10, CCDC12, STXBP4, SLC25A37, KMT2E, HNRNPC,
LMNA, RANBP17, SEPTIN9, MYO1D, RPS6KA3, ARHGAP17, HERC1, WDR72, DDAH1, ANKRD44, TOM1L1, PCED1B, PCNX2, VKORC1L1, THRAP3, API5, CHST11, NRF1, SBF2, RABGAP1L, RAB3GAP1, DHX32, USP3, SUPT5H, PARVA,
FLNA, TBL1XR1, CAMK1D, DDX52, MAP3K14, ATAD1, ABL1, LPP, PHF20, PHIP, CADPS2, IST1, EIF2AK3, TNPO1, ITGB4, LPIN2, CUL4A, MPHOSPH9, UBE2K, RNF217, PTAR1, CNTN1, PAWR, TAOK3, SATB2,
SF3B1, ZZEF1, CDC123, REV1, PKN1, ZNF326, GARRE1, KCNK5, RBM3, SUPT6H, SLC39A11, EXOC6, PLEKHA5, PTGES2, NCAPG, TXNL4A, NLK, TPT1, LMBR1, RSU1, CUL3, ITFG1, IQCJ-SCHIP1, SHOC2, ELF2,
SLC25A43, GTF2IRD1, SPPL3, SF1, IPO7, EZR, FGFR1, ATG4B, SPG11, EPS15, EXOC5, NUCB1, CDKL5, MBTPS1, TMCC1, TACC1, TBL1X, KDM4B, SNX1, RPL28, MTRFR, MIPOL1, STAT3, ANGPTL4, CALM2,
DNAJC1, CAMSAP2, CNOT4, DYM, CARMIL1, KIAA1671, MTCH2, TRIO, RUFY1, HNRNPL, ELOVL6, UBE2E2, GPR39, GRIN2D, ZC3H7A, UBQLN1, HNRNPUL1, LRP5, EYA3, SKP1, ZNRF1, SNX29, ARID1A, RBPMS, TRIM16,
RPH3AL, UACA, CYP3A5, BMPR1A, XPC, CEBPZ, KAT6B, AHNAK, SNRPA1, ELMOD3, KDM5A, CTDSPL, UNC13A, PPCDC, RPL14, GOLGA3, GIPC1, TATDN3, TTC13, AXL, MSN, STARD7, INO80, LRPPRC, MRE11,
XPNPEP3, PGM2L1, PNISR, HEATR1, PPP1R10, DNAH14, RIC1, RALGAPB, STRN3, INSR, SND1, TFCP2, TTC39B, DNMT3A, TMEM263, MAPK8, EIF3H, NAA35, ATP2A2, CCT4, PLD3, CDC42SE2, FBXL5, PCSK5, YES1,
SLC12A2, NUP93, VDAC1, ANKRD27, CYP2S1, SCAF11, SSBP1, TRAP1, KANK1, SOCS5, MAGI2, CFH, SRP68, NAA50, AGL, PCGF5, DENND4A, CMTM4, SMURF1, DIP2B, PSIP1, POLR1A, CHD6, PPP6R2, PPP2R2A
